Organism: Homo sapiens
Source: Harmonizome dataset LINCS L1000 CMAP CRISPR Knockout Consensus Signatures
Set type: gene perturbation
Association: gene-gene associations by differential expression of gene A following perturbation of gene B
Measurement: gene expression by L1000 assay

Increased expression (249):
COL15A1, SPRED2, HSPB8, MTUS1, APOD, CXCL14, RGS5, MGLL, HSPA1A, MYBPC1, KLF6, DKK1, KRT14, SCGB2A2, TCTA, DYNLL1, EFHD1, NEAT1, MBD1, DUSP5, IGF1, DSP, PLAAT3, IFI27, TBX3,
KLHL41, ACADVL, TMEM176B, OXA1L, ACTA1, PCOLCE, TTN, ENPP2, AGTR1, CYP26B1, TGFB3, SNRNP70, PKD1P1, ASPN, EPB41L3, ADGRF5, THBS4, COL14A1, PNN, TUBB2A, FBLN2, ADAMTS5, EEF1A2, MAOB, FABP4,
ISLR, DST, XPO7, TXLNA, SERPINA5, VCL, CD36, TNFRSF10B, NAV2, GOLGA8A, KRT17, RRAGA, PNISR, PLXNA1, SFN, RBPMS, COL4A2, MTA1, SASH1, CHGB, RTN2, PERP, MAGEA12, ZDHHC6, IGFBP4,
RET, NCOR2, SPATS2L, RBM6, NPIPA1, SEC14L1, MAGEA3, TTC39A, MTCL1, MAP7, LAMB2, INHBB, ZC3HAV1, UBR4, LHFPL6, NES, MATN2, DIO2, KLF4, PDZK1, PEG10, MAGEA1, NPY1R, PLOD3, PABPC4,
OGN, TM4SF1, LASP1, OSR2, IGF1R, SYNM, RUNX1T1, CKM, TNS3, MSX1, CCL19, RRAD, SLC20A1, MFAP4, HOXC6, CCN2, IRS1, CTSA, NOTCH2NLA, SCGB1D2, C3, SETBP1, MICAL1, HNRNPA1, PLXNB2,
A2M, PLIN2, PLXND1, DYNC1H1, IGF2BP3, PLPP1, COL3A1, TUBB2B, SERPING1, SFRP1, LUM, MAFG, OGT, ASS1, ACTN4, SPON2, LGALS3BP, GLA, MVP, ARHGEF40, ADRA2A, TENT5A, NID1, KLC1, PLCB3,
CXCL13, ENO3, MYL2, LPCAT1, AHNAK, COL5A1, TNNI1, ANO1, TNNC2, NFIB, PDGFRL, RBM26, FAM50A, TNNC1, MGP, ITIH5, MLXIP, DAAM2, BHMT2, TUBB6, CRISPLD2, SLC39A6, PDGFD, CDH5, TPM3,
RUNX3, DMTF1, MYOT, VWF, SLIT2, AMOTL2, TWIST1, COL4A1, CRCT1, TP53BP2, FXR1, MITF, AMDHD2, ST3GAL1, RBM25, IL11RA, MYL1, ENTREP1, CDIPT, SAMD4A, OLFM1, FMO2, STK10, HNRNPDL, AKR1C3,
COQ8A, HMBOX1, PMP22, IST1, HMOX1, EGR1, IER5, PIGG, SLC12A7, HTATIP2, ADGRG2, MMP3, PDK4, FAM110B, PCSK5, GAA, PLPP2, GAL, CXCL2, MYC, IL32, CTSL, ITPKB, RABEP2, TIMP3,
MYOF, SPRR2B, GOLGB1, DKFZP586I1420, LAMA2, KPNB1, SLC75A1, SIGMAR1, MAPKAPK2, ARHGEF7, NKTR, CEMIP2, ITGB5, STX16, GOLGA8H, SQSTM1, OPHN1, APOLD1, DNAJA1, TNFAIP6, DDX21, CD248, NUCLEOLIN, METTL3

Decreased expression (249):
S100A8, LTF, S100A9, LCN2, PCP4, HBB, CHI3L1, ENC1, OLFM4, NRGN, IGFBP2, DEFA4, CSTA, RNASE2, METRN, IFITM1, CD9, PLBD1, S100A12, FOLR1, CAMP, SRGN, PRKACB, LY96, HBD,
CDH3, CEMIP, EVI2A, CEACAM8, TXNDC9, TMEM158, CLC, FAM171A1, CCNA1, BPI, SLC35A3, ITGAE, HS2ST1, MMP9, MS4A3, LST1, SYNGR3, SNCA, KLRB1, MCUB, TARP, RGS10, CTSS, CEACAM6, LYZ,
SCG5, CD52, FCN1, CD48, NMU, RNASE3, RLIG1, CRYM, JCHAIN, MNDA, MGAM, ELANE, GNPTAB, FPR1, GCHFR, RNASE6, APOC1, SPCS3, MAL, KRCC1, C1orf54, ARNT2, ENO2, SV2A, VBP1,
PDP1, RPS5, CST7, PRG2, TMEM14B, DCK, WFDC2, EFHC2, EAPP, IDH2, ID1, CYBB, LPAR6, RASGRP1, PF4, POLE2, COMMD8, KRT19, GCA, CDCA4, MAD2L1, FEZ1, ANO3, MMP8, S100P,
AKAP8, SPTSSA, CYP4B1, GALNT1, PPA2, NPM3, GPR65, PGLYRP1, CD2, FCGR2B, ADI1, FKBP1B, IFT57, RNF130, PPP2R3C, CCNA2, DHRS3, IL7R, CXCR4, PRKAR2B, NR1D2, BCL11A, FABP6, TYROBP, NMT2,
PDIA3, GNLY, NIPSNAP2, PLCB1, TEX10, BCL2A1, FOS, COPS4, TCN1, SEC23A, PLEKHF2, RSBN1, GALNT3, GNG10, CLEC5A, POLB, CHIT1, CEP70, MECOM, MSLN, HTRA1, MAGEH1, FUT8, APOBEC3G, TSPAN31,
TCEAL2, IFITM3, CCL5, NUSAP1, TCEAL1, STK38L, MPO, BST1, CD300A, RPRD1A, IFT52, AIF1, PKIG, IL2RG, AHSP, SLC25A14, THAP1, ACTR3, RARRES1, SSX2IP, CRYL1, ACP3, ATF1, CASP10, G3BP2,
CTBS, NUDT4, HSPA13, CLEC2B, ATP10B, ESR1, FCER1G, EPHA4, PADI2, TP53TG1, ITGB3BP, MICAL2, SLC39A8, CETN2, SINHCAF, GTPBP8, MED28, P4HA1, SLC44A4, DPYD, NME4, TMEM106B, XCL1, HERPUD1, GPN1,
TMX1, ZNF274, GOLPH3L, CD8A, PPBP, ADORA2B, MAGT1, HDAC9, LGALS13, ALAS2, PFDN5, KRT13, FXYD3, SCN3A, PCSK1N, CMPK1, CDH6, MZB1, CLINT1, CENPU, TPM4, DYRK4, IFT46, FOLR3, NKG7,
SLC4A1, ALOX5, B3GNT2, OSBPL8, PHACTR1, IL18RAP, RESF1, IDI1, SELENBP1, DSCC1, CSRP3, KDELR2, PPP3CB, MLF1, USP7, APIP, PAK1, GLIPR1, AQP9, CSGALNACT1, CAPZA2, TFDP2, MSMO1, ZNF395

Gene list: NKX2-5
NK2 homeobox 5. This gene encodes a homeobox-containing transcription factor. This transcription factor functions in heart formation and development. Mutations in this gene cause atrial septal defect with atrioventricular conduction defect, and also tetralogy of Fallot, which are both heart malformation diseases. Mutations in this gene can also cause congenital hypothyroidism non-goitrous type 5, a non-autoimmune condition. Alternative splicing results in multiple transcript variants. [provided by RefSeq, Oct 2009] (NCBI Entrez Gene Database, 1482)
Link: https://ncbi.nlm.nih.gov/gene/1482
